Set: MAPK1
Species: Homo sapiens
Database: Enrichr library LINCS L1000 CRISPR KO Consensus Sigs
Set type: genes differentially expressed after knockdown, knockout, mutation or overexpression of the named gene
Resource: https://maayanlab.cloud/sigcom-lincs/#/Download

Up-regulated or higher (244):
CLIC3 SLC44A1 IFITM2 PGLS PDZRN3 CST6 ZFP36L1 QPRT KDM5D MCM5 ZIC1 UGT2B17 DES TM4SF4 C7 NUPR1 KLHL41 SLC2A4RG CTBP2 IFIT1 MAPKAPK2 MYH14 RUFY3 LTB ELOVL4
IFITM3 GPRC5B ZBTB20 NOTCH2NLA SCUBE2 AFF1 GPX4 HERC5 NAPA COL3A1 MFAP4 CXCL12 SIDT2 ABHD6 NAV2 ETFB PPP1R3C FOXM1 PEG3 TNNC2 AMOTL2 FCGBP OLFML3 ATP5F1D ASAP3
FRZB WLS MAST2 CAPN6 JAK1 SLC75A1 MAPT TRIM28 SEZ6L2 REEP1 HBB OLFM4 CD36 NR3C1 CBS MFAP2 HOXC6 AZGP1 CD99 SELENOP STON1 ACTC1 WFS1 ATP1A2 SRPX
NMU CYP3A4 HSPA2 SPON2 CALML5 MATN2 KLK8 HSPB8 ABAT PPP2R3A GOLGA8H SLC1A1 BIN1 SLURP1 FAM114A1 NINL GPX3 DSG1 CXCL14 TMEM176B MAP2K2 MYOT ARG1 CDR2L YKT6
PBX1 HOMER2 TSPAN8 ARHGAP29 SORBS3 IFI6 DPT DSC1 CPS1 PDZK1IP1 NEFH BEX1 LPCAT1 SALL2 PEX11A ZNF587 HSPB3 PFKL PLEKHA5 KLK11 RTN2 AMPH PITX2 REG3A ALDH2
RPS4Y1 SYBU LIG1 IDH2 HCFC1R1 COL4A3 FLG SGCD OPHN1 CD81 TXNDC9 DDX42 CCP110 MGP AP2A2 CRISPLD2 IL1R1 ZW10 EFNB2 PTOV1 LCN2 DAXX COL5A2 ACTA1 PRKAR2A
STUB1 SDC3 CCNB2 NME4 PRUNE2 ANXA6 FADS1 CTBP1 XPNPEP1 ATP5ME NFE2L1 GAS1 TBC1D16 CHAC1 EEF1A2 FADS2 OSR2 LGALS3BP PDLIM5 TNNT1 SSPN CALCA PDZK1 APOD NISCH
RGL1 EDNRA GBP1 MB ASS1 FLNC FSTL1 EPB41L3 ISG15 HLA-DQA1 ASMTL MXRA8 CCNF ZBTB18 TGFB3 IGF1 PTGDS NXN TECR COG2 SCD5 MAFB TTC39A CCDC28B FNBP1
PCCA SERPINF1 CHN2 EIF1AY EPHX1 C1R PCGF2 ENPEP OLFM1 KRT2 PLAAT1 COLEC12 ALDOB CDKN2C GATM DEGS1 HMG20B VAT1 PDCD4 KRT1 ZCCHC24 FBLN1 PER3 CPVL IRS2
SLC24A3 HLA-DPB1 PLA2G4C BARD1 KCND3 MX1 MSRB1 MSRB2 RAMP1 TYRP1 PLXNB2 PFKM UGT2B15 CYP1B1 CTSG COL1A2 KIAA0232 PTCH1 ACADVL

Down-regulated or lower (245):
ABHD17B, ABLIM1, ACAT2, ACP6, ACSL3, ACTA2, ADIRF, ADM, AKAP12, AKR1C3, ALCAM, AQP3, ASAP2, ASPH, B3GNT2, BAG2, BAMBI, BCAT1, BHLHE40, BTBD3, BTG3, BTK, C1QBP, CA12, CA2,
CANX, CARMIL1, CASP2, CCL20, CCN2, CCT4, CD200, CD34, CD55, CD58, CD59, CD69, CD9, CDKN1A, CEACAM1, CEACAM6, CEMIP, CHST11, CHST2, CLCA4, CLDND1, COCH, COXFA4L2, CP, CSRP2,
CSTA, CTSB, CTSL, CTTN, CXCL1, CXCL2, CXCL3, CXCL8, CXCR4, CYB5B, DAZAP2, DNAJA1, DSG2, DSP, DUSP5, DUSP6, EIF2S3, EIF4G1, EMP1, ENC1, ENTPD3, EPAS1, EPHA2, ERG, ERMP1,
F2RL1, FABP5, FADD, FCGR2A, FKBP1B, FOXG1, FXYD3, FZD6, GALNT1, GCH1, GJA1, GLRX, GLRX3, GLUD2, GLUL, GMCL1, GNG11, GNLY, GPRC5A, GPX2, GZMA, HDGFL3, HEY1, HK2, HPRT1,
HSP90AA1, HSPA1A, HSPH1, HTRA1, IDH3A, IKZF1, IL13RA2, IL1A, IL1B, IL1RN, IL6, INHBA, INPP4B, ISG20, ITGA6, ITPR1, IVNS1ABP, KCNN4, KLF2, KLF5, KLF9, KPNA4, KRT13, KRT14, KRT15,
KRT17, KRT18, KRT19, KRT5, KRT6A, KRT7, KYNU, LAMB3, LAMC2, LAPTM4B, LMO4, LPXN, LRRC59, LTBP2, LXN, MAGEA3, MAN1A1, MCL1, ME2, MICAL2, MMP12, MNAT1, MRPL18, MRPS30, MYB,
MYO1B, NCALD, NCBP2, NDRG1, NGDN, NMD3, NRGN, NT5E, NTRK2, ODC1, OGT, P2RX5, PAK1, PERP, PHLDA1, PHLDA2, PIP, PLAT, PLAU, PLAUR, PLCB1, PLEK2, PMAIP1, PNO1, PODXL,
PRKCH, PRNP, PRPS2, PRSS21, PTGS2, PTHLH, PTP4A1, RAB1A, RANBP1, RAPGEF2, RBM34, RBMS1, RFC5, RGCC, RGS4, RIN2, RND3, RNF14, RNFT1, RPS6KA3, S100A2, S100A8, SCG5, SEH1L, SELENOT,
SERPINB2, SERPINB5, SERPINI1, SFN, SH3BP4, SH3YL1, SLC14A1, SLC25A14, SLC25A5, SLC2A1, SLC31A2, SLC38A2, SLCO4A1, SLPI, SNAI2, SNAP25, SNAPC1, SPRED2, SPRR1A, SPRR1B, SPRR3, SPRY4, SPTBN1, SSR3, TACSTD2,
TGFBR2, THBD, THBS2, TM4SF1, TMEM230, TPD52, TPK1, TPM4, TRAM1, TRIB2, TUBB6, UAP1, UCK2, UPK1B, VEGFC, VLDLR, VSNL1, WFDC2, YRDC, YWHAQ
